CDC42BPG
Homo sapiens, CM4AI KOLF21J CRISPRi Gene Perturbation Atlas, Harmonizome

Up-regulated genes (254):
ABCA4, ACSL5, ADAM18, AKAP9, AMACR, ANGPTL3, ANKRD31, ANO3, ARHGEF10, ARPC3, ASGR2, ASIC4, ATPSCKMT, AVIL, AVPR1B, AWAT1, BBS10, BCL2L15, BMP8B, BORCS6, BSX, C1orf174, C1QL2, C2CD2L, C2orf66,
C9orf57, CATSPERH, CCN3, CD101, CD14, CD177, CD6, CD79A, CD83, CD8A, CDKN1C, CFAP119, CFAP299, CFAP410, CHCT1, CHRDL2, CMC2, CMTM5, CRABP1, CRHBP, CRYGA, CTNS, CYS1, DEFB134, DHRS13,
DMAP1, DNM1L, DUS1L, EBI3, EFCAB12, ELMOD1, EMCN, EPN3, EPOP, F2, FAM209B, FAM229A, FAU, FCGBP, FDFT1, FEN1, FGF16, FOXD1, FOXJ1, FPR3, FTL, G6PC1, GADD45G, GALNTL5, GBP3,
GDF10, GDNF, GEN1, GFI1B, GJB5, GMNC, GNAT3, GP1BA, GPR12, GPR180, H2BC3, HBA2, HCRTR2, HIGD2B, HMGB4, HNF1A, IER5L, IGFBP4, ILF3, IRF2BPL, ISLR2, JOSD2, KIF12, KLF1, KLF13,
KLF4, KLHL34, KLHL35, KPNA1, LAMP3, LARP7, LBX2, LCT, LEF1, LIF, LITAFD, LKAAEAR1, LOC124902436, LTAP1, LTF, LZTR1, MEIS1, MMP3, MPL, MSH2, MYL5, NAPB, NCOA1, NDP, NDUFAF2,
NEDD8, NHLRC1, NKPD1, NKX2-4, NLRP9, NMU, NOMO1, NOS2, NOTO, NR4A3, NYX, OR11G2, OR1L8, OR2L2, OR2T8, OR51D1, OR52N2, OR56B4, PACRGL, PAG1, PCDHB10, PCDHB9, PCDHGB1, PCDHGB4, PCDHGB5,
PCK2, PDE6A, PEAK3, PECAM1, PFDN4, PHYH, PIGK, PLCB2, POSTN, PRDM1, PRR22, PRRT4, PRSS33, PSCA, PSG3, PTP4A1, PVRIG, R3HCC1, RAET1E, RBM20, RCOR3, RD3, RERGL, REV3L, RFPL3,
ROBO4, RPS24, RPS4X, RRAS2, RSL24D1, RTP1, S1PR1, SAA1, SCIMP, SEC23IP, SEC61G, SEPTIN14, SERPIND1, SEZ6L, SFRP5, SFTA2, SGCA, SGPP1, SHISA3, SIX1, SLC17A6, SLC22A8, SLC28A1, SLC32A1, SLC35G5,
SLC38A3, SLC6A18, SLC9A2, SLCO2B1, SMCO3, SMIM24, SMU1, SNRPE, SNTN, SOSTDC1, SOWAHB, SP4, SPATA4, SPDEF, SPEF1, SPEM1, SPINK6, SPNS3, STAP1, SUN3, SUPT20HL1, SVOPL, TACSTD2, TAF9B, TAS2R1,
TBXA2R, TFAP2E, TGM4, TIGD6, TIMM21, TLCD2, TLDC2, TLR4, TM4SF19, TMEM123, TMEM215, TMEM217, TMIGD2, TNK2, TPH1, TRIM31, TSGA10, TSSK4, TUBB8, TXLNA, UBE2L5, UPK3B, UTS2, UTS2R, VSTM2B,
WDR97, ZNF212, ZNF425, ZNF662
